Construction Epidermal Modeling Dermatophyte GSE134403 1
Homo sapiens, Enrichr library RNAseq Automatic GEO Signatures Human

Study: GSE134403
Set type: genes differentially expressed between conditions of a GEO RNA-seq study

Up-regulated or higher (250):
ADGRL2, TACSTD2, SPRR1A, NCCRP1, S100A12, KRT4, ACP7, LMO7, TM4SF1, CTSV, ATP6V1C2, GPAT3, RRAD, RNF39, ELF3, KRT6A, TMEM86A, PGLYRP4, CLDN7, SULT2B1, KLK11, CLDN17, IL18, SDR9C7, HK2,
ACOX1, DDIT4, GSDMA, SPRR2D, PPIF, SPRR2E, F3, BICDL2, BCL2L1, PLA2G2F, POF1B, SERPINB7, TTC9, APOBEC3A, KIFC3, JUNB, FCHSD1, RP11-1223D19.5, WFDC12, DEFB103A, TCN1, GRHL3, KLK13, SPRR1B, CST3,
KCNG1, CALML5, CYP4F3, ANGPTL4, RHCG, CEACAM5, HOPX, PYGB, AC010970.2, H1-0, ANXA1, DEFB103B, SNCG, CNFN, ADAMTSL4, PRSS27, ADAMTS1, KLK6, SERPINB3, KLK8, SPNS2, PPDPF, SBSN, LCE3E, ARHGEF10L,
EPN3, EHD3, RNF223, KLK5, PCBP1, ATP1B1, KRT80, CRNN, KRTDAP, DNAJB1, PLA2G4B, RP1-20N18.10, PPARD, MT-ND6, METRNL, MARCKSL1, SPINK5, SDCBP2, ADGRF1, S100P, GABARAPL2, ZNF426, TENT5B, SERPINB13, PPL,
ASPRV1, EMP1, DUOXA1, ARRDC4, WFDC5, DCUN1D3, IVL, SPINK6, HMOX1, KRT23, SAMD9, CDSN, MAP2, PRICKLE4, KRT7, DSG4, IL36RN, ITPKC, LCE3D, KRT16, HEBP2, RNASE7, KRT78, NECTIN4, ELOVL4,
SPRR2B, PCDH1, PLBD1, SLC6A14, NIBAN2, CLIC3, LGALS3, NPEPPS, PITX1, MACC1, ECM1, KLK12, DUSP16, PIM1, TGM3, GRIP2, NDRG2, SPRR2A, H1-10, TXNIP, SCEL, S100A9, MAL, DOK4, KLK7,
RAB11FIP1, C6orf132, UGCG, SPRR3, HPGD, MALL, LCN2, CSTA, PERP, KRT13, DSC2, ALDH1A3, ARHGEF37, DSG3, YOD1, KRT15, DEFB4A, SREBF1, DHRS9, SLC5A1, KPRP, SLC39A2, PI3, NLRP10, SPINK7,
CTC-518B2.8, MTRNR2L12, A2ML1, GRHL1, STEAP4, STN1, CALB2, PRSS8, ZFP36, KIF13B, KLK10, CLDN4, GPRC5A, IER5, MAB21L4, TEAD3, VSIG10L, GGCT, C1orf116, LYPD5, TMPRSS11E, SPRR2G, RASA1, TMEM45B, VAT1,
AIF1L, S100A7, CST6, CD24, OVOL1, SPRR2F, PLCD1, PPP2CA, OSBPL1A, PSCA, IL1RN, TGM1, HSPB8, SLPI, MAPK3, CYSRT1, ATP12A, EPS8L1, CSTB, KRT19, DMKN, ARHGAP32, ZNF365, CAPN14, RNF222,
COXFA4L3, SAT1, CRYBG2, RGS2, KRT6B, CRCT1, ID1, MPZL3, GLTP, PRSS22, DGAT2, CAMK2N1, MT-ND5, KRT17, USP6NL, MXD1, KCTD11, LURAP1L, TMEM184A, S100A8, IL36G, ANXA11, SLC20A2, CEACAM6, CCDC9B

Down-regulated or lower (250):
ABCC3, ABCE1, AC138969.4, ACLY, ACTB, ACTN1, ADAM8, ADARB1, AGRN, ANTXR2, ANXA8L1, AP2B1, APP, AQP3, AREG, ARPC1B, ATF3, ATIC, ATP1A1, BACE1, BSG, CAD, CALR, CARS2, CAV1,
CCDC86, CCT4, CCT5, CD276, CD44, CDC25B, CDCP1, CDK6, CELSR1, CKMT1B, CLCA2, CLSTN1, CLU, CNN2, CNTN1, COL12A1, COL16A1, COL17A1, CS, CYP51A1, DDB1, DDX21, DDX31, DHCR24, DHCR7,
DKC1, DNAJA1, DPP9, DST, DUSP4, DYNC1H1, EEF2, EFTUD2, EGFR, EGR1, EHD2, EIF3B, EIF4A2, ELOVL5, EMC1, ENO1, EPAS1, ESYT1, EXT1, EXT2, FAM120A, FARSA, FASN, FAT1, FAT2,
FEZ1, FGFBP1, FKBP4, FLNA, FLNB, FMNL2, FOS, FOSB, FSCN1, GADD45B, GANAB, GART, GCN1, GJA1, GPI, HMGCS1, HNRNPH1, HSP90AA1, HSP90AB1, HSP90B1, HSPA1A, HSPA1B, HSPA5, HSPA8, HSPA9,
HSPD1, HSPH1, HYOU1, IARS1, IFI16, IFRD2, IGSF3, IMPDH2, INF2, IPO4, IPO5, IPO7, ITGA3, ITGA6, ITGB1, ITGB4, JAG1, KIAA0040, KIRREL1, KRT18, LAMA3, LAMA5, LAMB1, LAMB3, LAMC2,
LARS1, LDLR, LGALS3BP, LIMA1, LIPG, LMNB2, LRPPRC, LSS, MCM3, MCM3AP, MICAL2, MICAL3, MMP1, MMP3, MRPS27, MRTO4, MSMO1, MSN, MT-ND2, MT2A, MTHFD1, MTREX, MVP, MYBBP1A, MYH9,
NAT10, NCLN, NEFL, NETO2, NIPAL4, NOC2L, NOL6, NOLC1, NOMO2, NOP2, NOP56, NOTCH1, NPIPB5, NPM1, NT5E, NUCLEOLIN, NUDC, P3H2, PABPC4, PAICS, PARP1, PCSK9, PDCD11, PDIA3, PDIA4,
PDIA6, PES1, PHB1, PIEZO1, PKM, PLAU, PLEC, PLEKHG3, PLP2, PLXNA1, POLD2, POLR1A, PRKCSH, PRKDC, PRPF19, PRPF8, PRXL2A, PTMA, PTPRZ1, RAC2, RBM19, RP11-162P23.2, RP11-73M18.2, RPL28, RRP12,
RRP9, RRS1, RSL1D1, RUVBL1, SCRIB, SERPINE2, SERPINH1, SF3B3, SH2D5, SH3RF2, SLC1A5, SLC20A1, SLC25A37, SLC43A3, SLC7A5, SMAD3, SND1, SPTBN1, SQLE, SRM, SRSF3, SRSF7, STAT6, STEAP3, TENM2,
TFRC, TGFBI, TKT, TLN1, TMEM43, TNC, TNFRSF10B, TOMM6, TP63, TRAP1, TRIM28, TRIM29, TRIM44, TSC22D1, TUBB, TUFM, TYRP1, UBAP2L, URB1, UTP4, VARS1, VIM, WNT7A, WNT7B, XPO6
